Organism: Mus musculus
Source: Enrichr library HDSigDB Mouse 2021
Set type: gene signatures collected for Huntington's disease research
Resource: https://www.hdinhd.org/

Genes (264):
Idh3b, Tmem33, Pcca, Mtch2, Ak2, Idh1, Csl, Nipsnap3b, C3, Fdxr, Slc25a13, Acsf2, Hsd17b10, Uqcrc1, Uqcrc2, Got2, Hspa9, Mcee, Psap, Gcdh, Endog, Rpl31, Ndufa10, Acox1, Etfb,
Mthfd1, Mrpl12, Aldh2, Mtx2, Immt, Mccc1, Acat1, Agxt, Pmpca, Emc8, Krt5, Aass, Acadsb, Aldh6a1, Ndufs3, Ndufa13, Dlst, Sardh, Ndufa6, Slc25a12, Glyat, Ctsa, Eci1, Scp2, Ppa2,
Aadat, Ech1, Vdac2, Fdx1, Suox, Auh, Dld, Cpox, Krt13, Txnrd2, Dmgdh, Mrps7, Atp5pb, Otc, Acad8, Kmo, Dnm3, Krt73, Hint2, Sdhb, Mrps23, Slc25a42, Vdac1, Glud1, Idh3g,
Ndufb5, Ndufs5, Pum3, Gstk1, Dhrs4, Cyc1, Suclg2, Coq8a, Bdh1, Cox7a2, Ndufv1, Maob, Ndufa2, Iars2, Oat, Vapb, Uqcrq, Acadm, Pccb, Rpl4, Cps1, Mdh2, Lactb2, Lonp1, Nudt7,
Aldh5a1, Dst, Bphl, Chdh, Cpt2, Tfam, Glyctk, Rpn1, Nnt, Vdac3, Cycs, Rpl37a, mt-Co2, Mrpl27, Macrod1, Trap1, Mlycd, Acadl, Nipsnap2, Slc25a15, Cox5b, Cyp27a1, Hadhb, Abcf1, Lrrc59,
Eps8l2, Ndufb10, Slc25a1, Hmgcs2, Agxt2, Idh3a, Cat, Abat, Rpl38, Tst, Aldh4a1, Echs1, Cpt1a, Suclg1, Ndufb9, Krt19, Hspe1-rs1, Mpst, Slc4a1, Mrpl28, Shmt2, Ak3, Acads, Ndufa5, Rpl11,
Slc25a4, Coxfa4, Ndufs2, Gstz1, Sucla2, Cobll1, Abcb7, Ddx1, Decr1, Uqcrb, Rpl5, Ptges2, Stx16, Letm1, Gm5414, Eif3a, Map4, Ugt1a1, Hspd1, Rmdn3, Ephx2, Tufm, Echdc3, Idh2, Aldh7a1,
Ctnnb1, Psme1, Etfdh, Gpt2, Pdhb, Apool, Coq7, Ndufs1, Hebp1, Cth, Slc25a22, Acsl6, Cox6b1, Hsd17b4, Acaa2, Uqcrfs1, Hadha, Amacr, Sod2, Vwa8, Cox6c, Lrpprc, Prxl2a, Nckap1, Prdx5,
Krt14, Srprb, Hibch, Aifm1, Acsm1, Tomm22, Bckdhb, Ogdh, Capza1, Phb2, Dhx30, Acot1, Faah, Ndufs8, Acsl1, Dhtkd1, Rpl18a, Ndufv2, Ndufa7, Aco2, Hoga1, Ndufb3, Hadh, Mtarc2, Cep350,
Krt10, Hmgcl, Dbt, Ndufc2, Rpn2, Fech, Hibadh, Slc25a5, Cpq, Fis1, Sdha, Grpel1, Rpl8, Etfa, Krt17, Slc25a3, Aldh1a7, Ndufs7, Ndufa9, Acacb, Cox4i1, Eri1, Slc25a10, Cox5a, Hsdl2,
Mgst1, Ivd, Acadvl, Sacm1l, Bckdha, Gcat, Nipsnap1, Timm44, Krt8, Ndufab1, Glrx5, Acad12, Prdx3, Abcd3

Gene set: Mitochondrion Protein Composition PMID16615899
Study: PMID:16615899
